Gene set: GSE195568 1 V 10 PALBOCICLIB HUMAN
Species: Homo sapiens
Database: Enrichr library RummaGEO DrugPerturbations 2025
Study: GSE195568
Set type: genes differentially expressed after treatment with a drug or compound
Resource: https://rummageo.com/

Up-regulated or higher (845):
AADAC, ABCA10, ABCA6, ABCA8, ABCB1, ABCB4, ABCC5, ABCE1, ABCF2, ABCF2-H2BK1, ABHD11, ACD, ACIN1, ACTN2, ACTR10, ADAM21, ADAM22, ADAM29, ADAP1, ADCK1, ADCY1, ADGRE1, ADGRE2, ADGRG5, ADH5,
ADPRM, AFG2A, AGA, AGK, AHCYL2, AHR, AHRR, AHSA1, AIG1, AK3, AK8, AK9, AKAP12, AKTIP, ALDH6A1, ALKBH1, ALKBH4, AMDHD1, AMFR, AMIGO2, AMN1, AMTN, ANAPC13, ANAPC7, ANGEL1,
ANKRD17, ANKRD24, ANKRD44, ANKS1A, ANXA10, AP1G1, AP1S1, AP4B1, APEX1, ARFIP1, ARHGEF16, ARLN, ARMC2, ATG14, ATL1, ATP5F1B, ATP5MF, ATP6V0E2, ATP6V1G1, ATP7A, ATXN1L, ATXN2, ATXN7L1, B4GALT6, BACE2,
BAZ1A, BBS2, BBS9, BCAT2, BCL10, BCO2, BEX2, BEX3, BGN, BICRA, BLMH, BLOC1S4, BLTP2, BMP2K, BMP4, BMPR1B, BMX, BOD1L1, BRD7, BRK1, BRMS1L, BTBD7, BTBD9, BUD23, BZW2,
C1orf52, C20orf96, C4BPB, CACNA1H, CACNA2D4, CACNG6, CADM2, CALCR, CAMK2D, CAMKV, CAND2, CAPN6, CARD9, CASP3, CASP8, CAVIN2, CBFB, CBLL1, CCDC106, CCDC181, CCDC8, CCDC88C, CCN2, CCNT1, CCT6A,
CDC123, CDC37, CDC37L1, CDK2AP1, CDK6, CDKN2A, CENPT, CEP85L, CERS1, CES2, CFAP20, CFAP54, CFAP69, CFAP97, CFDP1, CFH, CFI, CHIC1, CHST13, CHTF8, CIAPIN1, CIPC, CITED2, CITED4, CLDN1,
CMTR2, CNDP2, CNEP1R1, CNIH1, CNOT1, CNPY2, COASY, COCH, COL11A1, COPS3, COPS6, COPS7A, COPS8, COQ9, COX16, CPA4, CPAMD8, CPLX1, CPNE4, CRCP, CRTC1, CSF2RB, CSNK2A2, CSRNP2, CTTNBP2,
CXXC4, CYB5D1, CYCS, CYLD, DAPK1, DCBLD1, DCT, DCTD, DDHD1, DDX18, DDX19A, DDX24, DDX28, DDX47, DENND1C, DHODH, DHRS1, DHTKD1, DHX34, DHX36, DHX38, DISC1, DLGAP3, DLL3, DMAC1,
DMWD, DNAAF2, DNAAF4, DNAH14, DNAJA2, DNAJB14, DNAJC15, DNAJC30, DOCK6, DOK4, DPP7, DRC7, DUS2, DUSP2, DYNC2H1, E2F4, EBPL, EDC4, EDN1, EEF1AKMT4, EHMT2, EID1, EIF4H, ELAC2, EN2,
ENPP4, ENTPD2, ERBB4, ERI1, ERICH1, ERMP1, ETF1, ETV1, ETV5, FAM117B, FAM162A, FAM174A, FAM216A, FAM222B, FAM3C, FAM43A, FAM86B2, FANK1, FAR2, FARSB, FASTKD4, FBH1, FBXL13, FBXO28, FCGBP,
FCSK, FES, FGF12, FHIT, FIG4, FKBP7, FKTN, FLAD1, FLT1, FMN1, FNTA, FOXA1, FOXB1, FOXC1, FOXD3, FOXG1, FOXK1, FRAS1, FRK, FRRS1, FTO, FUOM, FUT2, FZD9, G6PC3,
GAA, GABARAPL2, GALP, GALR2, GATB, GBA3, GBP4, GEMIN5, GFM1, GFM2, GFOD2, GGT5, GIPC2, GIT2, GKN1, GLRA3, GLYR1, GMFB, GNG5, GNPTAB, GNPTG, GOLGA7, GOPC, GOT2, GPM6A,
GPR155, GRID2, GRPEL1, GSTA4, GTF2B, GTF3C6, GTPBP4, GUCY1A1, GUK1, HAND2, HAPLN3, HAPSTR1, HEATR3, HEATR5A, HES7, HHEX, HIBCH, HIF1A, HLA-DOB, HMGN5, HOMEZ, HOXC13, HOXD13, HOXD8, HOXD9,
HS2ST1, HSD17B1, HSP90AB1, HSPA2, HTR1B, HYDIN, IDH1, IDO1, IFI27L2, IFT22, IFT56, IGF2BP3, IGFBP3, IGSF10, IL1A, IL1RAPL2, IL20RA, IL32, IL33R, ILDR2, IMMP2L, INO80D, INTS10, INTU, IPO4,
IRAK1BP1, IRF2BP1, IRF2BPL, ISL1, IST1, ITLN1, ITPR1, JAG2, JAK1, JAM2, KARS1, KATNB1, KBTBD11, KBTBD6, KBTBD7, KBTBD8, KCNJ4, KCNN2, KCTD1, KCTD13, KDELR1, KIAA1191, KIF1A, KLF14, KLF16,
KLHDC1, KLHL18, KLHL5, KLK6, KPNA4, KRT18, KSR2, KYNU, LAMTOR3, LARP4B, LDHD, LEPROTL1, LETM1, LGALS3, LGMN, LIMK1, LIPH, LONP2, LPCAT4, LRBA, LRFN5, LRP6, LRPAP1, LRRC24, LRRC41,
LRRC7, LRRC8B, LRRC8D, LTF, LYPLA2, MAGEB2, MAML3, MAMSTR, MANBA, MAP3K13, MAPK15, MAPK1IP1L, MAPRE2, MARCHF11, MARCKSL1, MARS2, MATK, MAX, MBLAC1, MBLAC2, MC4R, MDH2, MEGF6, MGRN1, MIGA1,
MILR1, MINDY3, MINDY4, MLKL, MOAP1, MOCS1, MOV10L1, MRM3, MRPL30, MRPL50, MRPS17, MRPS25, MRPS35, MRPS9, MRS2, MSL3B, MSRB1, MTAP, MTERF1, MTHFD1, MTMR9, MUSK, MYBBP1A, MYC, MYPOP,
NAA10, NAA30, NAA38, NABP1, NAE1, NBPF1, NDUFA10, NDUFB1, NDUFS1, NEK11, NEMF, NETO1, NIP7, NIPSNAP2, NOB1, NOC4L, NOCT, NOMO1, NOP16, NOP9, NOTCH3, NOVA1, NPAS1, NPBWR1, NPDC1,
NPL, NPTX1, NR2F2, NR3C2, NRARP, NRK, NT5C3B, NT5DC1, NUDCD3, NUDT19, NUDT9, NUMBL, NUP93, NUTF2, NXF3, NYAP2, ODAM, ODF2L, OGFOD1, OIT3, OLR1, OPRL1, OPTN, OR2L13, OR2L5,
ORC5, OTUD5, P3H2, PALS1, PARS2, PAWR, PAX9, PCDH10, PCDH15, PCDH9, PCDHA6, PCDHB11, PCDHB5, PCDHGA4, PCSK6, PDE7B, PDF, PDGFRL, PDP2, PDPR, PELP1, PERP, PEX11B, PFN2, PGBDF,
PHAF1, PHF6, PHKB, PHLDA1, PHLPP2, PIGS, PIGU, PIK3CG, PIK3R2, PIK3R5, PIKFYVE, PITRM1, PLA2G12A, PLA2G4A, PLCD3, PLD3, PLD6, PLEKHA4, PLEKHG4B, PLK3, PLP1, PLPP1, PLPPR3, PLRG1, PMPCA,
PNKD, PNMA3, PNMA8B, POC1B, POLR1B, POLR1F, POLR2B, POLR2C, POLR2J, POLR3B, POM121, POM121C, PON2, POP7, POU4F1, PPA2, PPID, PPP2R2A, PPP2R3C, PPP5C, PPY, PRAME, PRAP1, PRDM13, PRKD2,
PRKRIP1, PRMT6, PRMT7, PRMT9, PROKR1, PRORP, PRRC2A, PSKH1, PSMB5, PSME3, PTAR1, PTPN21, PTPRN, PTRH2, PTX3, PUM3, PUS7, PWWP3B, PYGL, RAB27B, RAB2B, RAD51D, RAMP1, RANBP10, RASGRF2,
RASL10B, RASSF6, RBFA, RBM18, RBMS2, REEP6, RELN, RGS16, RGS5, RHBDL1, RHOJ, RHPN1, RIN2, RLIG1, RNF2, RNF25, RPE, RPGRIP1L, RPP38, RPUSD1, RRP15, RRP1B, RUNX3, RUVBL1, RWDD3,
RWDD4, S1PR2, S1PR3, SCARB1, SCG2, SCN2A, SCN3A, SCO1, SCRN1, SDR39U1, SELENOF, SELL, SENP3, SERF1A, SERPINA3, SERPINB2, SERPINI1, SERTM2, SETD7, SF3B3, SGCZ, SH3D19, SH3GLB1, SHC1, SHC3,
SHISA5, SIAE, SIGMAR1, SLC12A9, SLC16A10, SLC16A7, SLC16A9, SLC25A15, SLC25A19, SLC25A29, SLC25A39, SLC35D4, SLC38A7, SLC44A5, SLC48A1, SLC5A3, SLC6A15, SLC6A4, SLC9A2, SLC9A9, SLCO1A2, SMCO3, SMIM8, SMN1, SMN2,
SMOC1, SNAPC4, SNRPN, SNURF, SOCS4, SORBS2, SOX5, SOX8, SPCS3, SPHK2, SPNS2, SPRYD7, SRFBP1, SRMS, SRPK1, SSX2IP, ST3GAL5, ST6GAL1, ST6GALNAC5, ST8SIA4, STK17A, STK32A, STK38, STRN4, STUB1,
STX11, STX8, STYX, SUCLA2, SULT1C4, SULT4A1, SUPT6H, SYMPK, SYNGR2, SYNJ2BP, SYT14, TADA2B, TAF15, TAF7, TBC1D30, TBC1D3D, TBC1D3I, TBC1D8, TBC1D9B, TBL2, TBL3, TBPL1, TCAF1, TCEAL8, TDRD5,
TDRD6, TDRP, TECPR1, TEFM, TEK, TENT4B, TERF2, TERF2IP, TERT, TES, TEX13A, TEX36, TEX9, TH, TIGD4, TIGD7, TIMM22, TIMP1, TLR1, TMED10, TMEM11, TMEM143, TMEM144, TMEM156, TMEM168,
TMEM170A, TMEM170B, TMEM182, TMEM184C, TMEM192, TMEM229B, TMEM33, TNFRSF10D, TNFRSF1B, TNIP1, TNPO1, TOGARAM1, TOMM20L, TOR1A, TRAPPC11, TRIM31, TRIM37, TRIML1, TRMU, TRRAP, TRUB2, TSFM, TSPAN12, TSPAN7, TSPAN8,
TSPAN9, TSTD1, TTC6, TUFM, TWIST1, TXLNB, TXNRD3, UBALD1, UBAP1, UBE3C, UBLCP1, UFSP2, UMPS, UNC13D, UQCC4, URB1, UROD, USB1, USO1, USP38, USP53, USP6NL, USP9X, UTP4, UTP6,
VDR, VGLL4, VIT, VMA22, VPS33A, VPS35, VPS41, VPS4A, VPS4B, VWA8, WDR3, WDR31, WDR47, WDR49, WDR59, WIPI2, XAGE2, YBX1, YKT6, ZBBX, ZBED2, ZBED8L, ZBTB4, ZC3H11B, ZDHHC1,
ZDHHC21, ZDHHC23, ZDHHC9, ZFP37, ZFYVE26, ZG16B, ZNF134, ZNF260, ZNF263, ZNF280B, ZNF319, ZNF428, ZNF579, ZNF595, ZNF718, ZNF721, ZNF771, ZNF777, ZNF865, ZNHIT6

Down-regulated or lower (1115):
SBF2, IFIT1, JPH2, PI4K2A, FLRT2, CKS1B, GALNT6, TESMIN, TMEM223, REXO5, DENND2D, UBE2C, NDUFAF1, CDCA5, H2BC17, FOXM1, ZNF367, DRC4, EXOSC1, BCL9L, COL1A2, SNX21, GPR176, EME1, LPCAT1,
STIL, PBK, GALE, RACGAP1, ZBED5, ANO4, ADAMTS2, SYT15, CDH11, NHLRC2, MICAL2, C20orf204, ZNF320, ZNF763, FANCD2, PHF19, MDC1, INIP, TRAPPC2L, BRME1, NLGN1, PCDHGC5, SH2D4B, ACTRT3, HMMR,
SIRPA, ST3GAL6, LRRN4CL, TGFB2, TPM1, BEND6, SSC5D, CHST3, H2BC5, LRRC37A2, ATP6V1C2, KATNA1, PYROXD2, KRT86, BDKRB1, SH3BGRL3, BUD13, LIMS2, SC5D, SCG5, SECTM1, TLNRD1, SLC25A23, MAMDC4, SUN2,
NUF2, PLOD1, GPATCH3, TNFRSF14, HIVEP2, PCGF5, RAPGEFL1, SERPINC1, ARHGAP30, NDST2, RTL8B, ZNF785, FAIM2, RUSC1, BRCA2, RSRP1, DDO, GPAM, GRAPL, CDK5RAP2, ARHGEF39, NEFH, SLC24A5, MNMIP1, TSLIG3B,
EP300, CNTNAP1, PCDH1, PSRC1, CFAP77, HARBI1, CNNM3, RCE1, KLHDC4, ZNF417, H2BC3, SRPK3, DYSF, NUSAP1, NR3C1, CIMAP1B, FBXO6, LVRN, KLF11, MON1B, MTHFSD, LDB2, CEP55, HNRNPR, H2BC18,
ITGB3, KIF20B, IFFO1, CDC25C, H2BC21, POU5F1B, TIMP4, TMEM258, RCCD1, KIAA0930, SEMA4B, SGO1, PEX12, RAB14, MTG2, MXD3, RGL2, SNX19, ECSIT, PLXND1, BMAL1, IGFBP7, ATXN7, WEE1, KLHL36,
PTEN, ITGAV, CMPK2, SH3PXD2A, ZNF681, CENPH, LRTM3, PSMA1, FBXW4, HMGB2, TSPAN18, LZTS2, KANSL3, XKR5, GCNT7, ATMIN, LRRC51, ANKDD1A, RBM4B, CEP57, SHTN1, ARL6IP6, SZT2, ACCS, OSER1,
PKMYT1, WDR76, DEPDC5, TMED7, TLR4, DBNDD2, OGA, KMT2A, FAM20A, RLBP1, MND1, ZNF701, PRKRA, ABCC4, DDX46, MYH3, CHST14, EFL1, NUP37, UNC50, PTGFR, AREG, ADORA1, GRAMD2B, DNA2,
A4GALT, GPX3, MN1, COA3, OVCA2, STX5, PFKFB2, MAGI2, MYO7A, MC1R, TAF1C, H2BC14, CREBZF, STT3A, NCAPH2, PALLD, PCDH7, DHX58, CNTRL, TEF, ABTB2, ZNF43, TRIM59, POF1B, ZDHHC16,
CARD10, ZNF85, FTH1, SKA3, HIRIP3, SLIT3, RHNO1, TMED7-TICAM2, GLI3, SLC4A9, ASPM, TNK1, C11orf16, PNPLA1, CAMK4, CREB5, MMP14, RUMY4, SUMO4, HFE, SLCO3A1, SAXO4, TRPA1, KIF11, SRGAP2,
HLTF, KCNK12, SLC16A8, VTI1A, ZNF514, TMEM44, NXPE3, C1QL1, HSD17B8, ARHGAP19, HDGF, RAD51, CRTC3, SPATA25, CDKN2D, MCF2, SMNDC1, TCEAL2, SPIN4, FANCA, ATXN7L3, GSN, RRAS2, NRTN, CFAP92,
PABPC1L, CENPN, MUC5B, H1-5, ZNF486, CHMP1A, FBN1, NCAPD3, IL24, ZNF429, ALG12, ZBTB46, SPAG16, DLL1, NUP210L, TMEM126A, RAB31, PXMP4, LCOR, MTHFR, IL22RA1, STK40, CEP15, PCIF1, H1-4,
SAP30L, CADM3, APOBEC3D, CASP7, PAX6, WASF2, PSORS1C1, H2BC11, TRABD2B, FOSL2, IQCJ-SCHIP1, TSHZ3, ZNF93, S1PR5, TRIM66, SYT12, SLC35H1, TSPAN31, GANC, UBL4A, OSBPL6, RBM44, U2AF1, SETD1A, MAF,
MCM8, OBSCN, CDKN2C, WDFY2, TSPO2, AIFM3, SMIM10, NANP, GSE1, TBC1D9, PHEX, GSTM3, SON, UNC45B, GORAB, ZNF439, TTK, DONSON, MSH5, RBP5, KANSL1, TRMU, GINM1, THNSL2, B4GALT5,
SIGLEC16, RHOD, CORO6, POGLUT3, CENPA, NOL12, ZNF302, KBTBD4, AMZ1, DGKG, PPP1R26, C6orf132, ARHGAP11A, MSX2, CDKN1B, RAP2A, SH3BP5, PIMREG, CNTN3, MAP1B, TTC12, CHEK1, ELP4, PRICKLE2, EMILIN2,
C19orf33, MAP3K20, CASC3, PCGF6, ZMYND8, TICRR, CKAP2L, MGST1, ZCCHC14, MEDAG, KLHDC9, TAF5, CDKN3, EMX1, MYO9A, DYRK1B, ARL17B, PANK2, IRX1, COL8A2, LRRC32, LXN, PDCL, TMEM62, PCBP3,
CDC45, MARCHF3, LARGE1, SLC1A4, TAGLN3, CDT1, FAM184B, FAM76B, ABCC2, MYBL2, SETD4, ZWINT, IGHMBP2, SPCS2, BATF3, ASPSCR1, CKB, DCLRE1A, CREG1, KIF18B, BMPR1A, ESPL1, VAPB, CTSW, CENPM,
HECTD2, VEZF1, ZNF783, PCLAF, SELENBP1, PLXDC2, DMBT1, MS4A4E, FUS, MUC20, PTMS, CIMAP1A, TMEM87A, NIM1K, LBR, ZSCAN5A, B3GALT9, CALCOCO2, NCAPH, FAM161B, DAPK2, ALKBH7, HSBP1L1, ZNF646, KIF22,
ZNF724, RNF26, CXCL14, GCSAM, TXLNA, PRIM1, STN1, ZDHHC11, STOX2, APLN, HPS4, JMJD7-PLA2G4B, ARMCX2, TM9SF2, MRPL48, LBHD1, TMEM255B, RNF121, DDAH2, CCDC159, TMPRSS5, TNNC1, SREBF2, STRN, SP3,
CACUL1, UBTD1, NHERF1, TUBA8, ATG16L2, ZFAND4, NPIPA2, HDGFL3, CCDC18, EML3, CHRD, IQCC, TXNDC2, FAAP24, GINS2, ESR2, SCARF2, GOLGA2, MPV17L, TAF6L, PTK2B, LYL1, NAP1L3, NGEF, G0S2,
CACFD1, MARCHF5, GATA1, DOK7, ALOX5, L3MBTL4, JMJD1C, WNT10A, RNF169, HNRNPUL2, SDCBP2, FOXRED1, CAMK2G, SEC14L6, OR7A17, JMJD8, RRM2, MMS19, PPP2R2C, SLA2, HINFP, POLD3, NCAM1, ZNF738, CATSPERH,
STBD1, TLE3, CD163L1, PDPN, PRR15, LMAN2L, RIBC2, ARL6IP1, RFX2, VSIG10, MARCHF8, FADS6, FAM133A, SELENOO, EED, ARHGAP11B, BMF, ZNF626, FHIP2A, DUSP8, EGFLAM, ULK2, HSPB6, TMEM82, MALL,
KCTD19, RAD51AP1, ZFP3, PTER, PLA2G6, NOSTRIN, MAMDC2, ATP8B3, GATA5, CALHM2, PLEK2, CSF2RA, PTPRB, MRC2, HRH2, TMPO, LIPT2, LMNB1, KAT8, TAF1D, MRPL53, SNX24, SMC3, PRRT3, VPS9D1,
TNFRSF4, PRPF6, SLC16A5, BRIP1, UBE2T, SPTBN1, MCMBP, MRPL40, SLFN13, H3C13, KCNK7, ZNF671, TOP6BL, SKA1, TEAD1, GABRR2, CLDN7, MFAP2, LRMDA, NR2C2, PCDH10, TIAL1, MID2, B4GALNT1, ZNF254,
ITGA1, CSKMT, TPBGL, TGFBI, PTPN18, ALPK2, CHRNA10, SENP7, DTNB, FBXO27, PAPLN, XKR8, CCDC28B, BDKRB2, NUTM2D, RASSF3, MAP3K6, FAM131A, PIGU, LMOD1, ERLIN1, NCR3LG1, VRTN, ZNF778, ARAP3,
SLC4A11, EPB41L3, ECSCR, ADCYAP1, HMGCR, PTGES2, DIAPH3, ANKRD49, C5orf34, CNRIP1, PLEKHG6, CCDC9B, LRRC57, PHETA2, WNT3, KIF20A, GDF5, SORCS2, H2AC11, THPO, CRACDL, SNED1, PCDHGA11, SLC25A45, ZRANB1,
PIP5K1B, PNRC2, NPR1, ACADS, CCDC116, LAG3, ANKRD54, REC114, GABBR1, TTBK2, NUDT13, PROC, CIP2A, LTBP3, VSIG8, H2AC7, CBX1, MYLK2, RDX, EHBP1L1, RPAP1, CCNE2, GGN, SANBR, RECQL,
TFAP2A, HRNR, CHUK, YJU2, KIFBP, ADIRF, HNRNPH1, PIGT, ANKRD13D, HSPA13, IL18, MAP3K4, SRPRA, SLC24A4, IFI27, ACTL10, CLEC5A, PLK4, MTCL2, RNASEH2A, MYH7B, DCLK1, MT1E, MRPL18, ANKRD28,
BPNT2, ZNF311, MRAS, NCAPG, RAB37, BCL6B, CLDND1, CCNB2, CDCA3, CENPF, TMC3, UCP2, ZNF714, LATS1, THYN1, PSG5, GEN1, H2AX, NUTM2B, FAM204A, HSD17B7, HS3ST5, MRPL43, BACC1, SLC25A37,
SGO2, C1QTNF7, ZNF154, ZNF844, MORC3, SPC25, SHISA8, RAB3D, AKNA, OIP5, SACS, MGME1, GPSM2, MRTFA, GNB5, SLK, SGF29, NLRP4, ZNF100, R3HCC1L, SPAG5, KIFC1, SPAG4, FOXP1, BUB1B-PAK6,
KIF18A, TRAF1, UCP3, TBC1D22A, HSPB2, GAN, GOLGA6L10, CDSN, CEP164, CAMK2A, PI4KA, RRM1, PSMC3, POLM, KIF23, RBM14-RBM4, SYVN1, ADRA1B, TLCD3B, NOTUM, PPARA, ZDHHC6, GDE1, RBL1, PRDM10,
OR10V1, DGCR2, TAPT1, COL4A2, PMEPA1, H4C15, USP32, VPS37C, SFR1, ARSI, EPGN, TGFA, FBLN7, EIF2AK3, TIGD3, YIF1A, PICK1, H1-3, MICOS10-NBL1, SOAT2, CCNA2, NXPH3, SLC9A8, CYB561, KIF2C,
KIF4A, CA5B, CTDNEP1, PRDM6, PPP1R12B, CCDC82, ZNF493, WBP1L, CNNM2, KATNBL1, PAGR1, WNT5B, SPECC1, TIPE3, ATG12, SFXN3, MIS12, SIK3, COMTD1, TNKS2, LAMB3, PYCARD, GDPD2, ZNF737, MKI67,
TAB2, C11orf52, ERI2, AMPH, PCNT, NPFF, SLX1A, PARPBP, PCNA, CEP152, RAPGEF6, BEST1, STAT5A, PATJ, ZC3H12D, MZT1, PLK1, SCO2, CHKA, H2AC20, NEURL2, RTN3, DNAJB2, ZMYM6, LRRN2,
GPRC5C, NPAT, NXPH4, IRF7, PDZD8, KLF13, SYCE1L, SCAF8, MAP4K1, VILL, INCENP, KCNN3, CELF2, BTAF1, NFASC, CHKB, NXPH2, KRABD2, CDK1, SPTB, NOL3, GLE1, SCGB2B2, RAB11FIP2, STAP2,
TKFC, RORA, SPIN2A, C1orf159, DTYMK, MOB3C, HDAC6, TROAP, KNL1, CYRIA, GPC4, DHFR, TIRAP, C16orf95, H3C7, CDK2AP2, SGK3, SLC25A28, H2AC12, SPACA6, NSMCE4A, NEURL1B, IGFLR1, CDAN1, PLCD4,
GPX7, XRCC4, ADGRG1, CLDN23, DIP2A, POLK, CIART, ZNF418, WNK4, H2AC19, FITM2, OXCT2, H2BC4, NOG, PIF1, ZDHHC13, EDAR, DDHD2, GLS2, TMEM176A, IL10RB, UNC5CL, TCF19, SH3KBP1, SSH3,
PM20D1, PMF1-BGLAP, CLEC1B, ERCC6L, COX20, OR2A7, CELSR1, CCNB1, MIS18BP1, E2F2, CIMIP2B, BBIP1, SHOC2, SHISAL1, H1-6, RAB42, HYLS1, FAM111B, FBXW2, FRMD4A, TENT5B, KIAA1614, UBR3, PLCB4, WAPL,
TTC7A, BARD1, PDLIM1, FADS2, SUSD3, GNB3, CCDC180, GTSE1, DPH6, ARHGEF5, GPR75, MINAR1, KIF14, WDR11, FCMR, GPR17, TM9SF3, CYP51A1, RFX7, ARTN, CPPED1, MUS81, INO80, STARD5, COMMD3-BMI1,
NCAPD2, RUMY2, NEK2, RNF24, COLEC11, H1-2, CCN3, HMGXB4, SELENOM, H2AZ2, PLXNA2, CWF19L1, SLC44A2, RGS12, KANK4, NDRG1, NSD2, MAFB, ZNF652, RTEL1, SIGLEC15, ZNF492, ITGB5, PTTG1, ZNF506,
SCML1, RAPSN, EPOR, HIF1AN, SLC27A3, TIAM2, H2AC21, NDC80, PTPRJ, ARVCF, ARHGAP33, SLF2, CPT1B, BUB1, E2F8, MELTF, EPB41L4A, CCDC150, CDC20, RUMY1, PHYHD1, LMNTD2, XRCC6, MST1R, HBB,
SLC15A3, ANKRD11, RHBDL2, ATP2B1, DPYSL2, SPATC1L, CLCN6, DNAJC27, CRYAB, YTHDC2, MAD2L1, CDHR1, TUT1, SATB2, ZNF487, DYRK1A, CBR3, ZFYVE19, IQGAP3, RAD54L, HMBS, EXO1, SMC4, VWA7, ANKRD23,
PLEKHO2, TCF25, NRM, CKAP2, SKIL, ARSD, KRT19, HROB, NUDT12, MEGF9, DCPS, MAVS, MUSK, ARHGEF12, CSRP3, KRT7, RELL2, ARL3, MMRN2, CPSF7, TBC1D2B, RNF112, ZSCAN4, TRIOBP, HASPIN,
ZGRF1, HP1BP3, CEP295, PRC1, BUB1B, FBXO5, GRAMD1B, SHLD2, OR52W1, CHST1, FAM111A, KAT5, RHOBTB1, APBB3, ANKAR, ESRP2, CORO2B, PATL1, TAFAZZIN, S100A3, H2AC4, CDCA8, NUMA1, ALKBH3, P4HA3,
PPFIA1, RSPO1, GADD45G, DGKI, ASCL3, EFCAB8, HMGN2, ACAA2, SPTBN5, ARRB1, PARVA, CCDC32, CDH24, TOP2A, DHDDS
